Pyridoxine (hydrochloride)_LS 180
Homo sapiens, Harmonizome dataset Tahoe Therapeutics Tahoe 100M Perturbation Atlas

Pyridoxine (hydrochloride) perturbation in LS 180 cell line (Tahoe Therapeutics)

Set type: drug perturbation
Association: gene-drug perturbation associations by differential expression of gene following drug perturbation
Measurement: gene expression by RNA-seq

Increased expression (100):
- SLC12A2 (solute carrier family 12 member 2)
- CEMIP (cell migration inducing hyaluronidase 1)
- VCL (vinculin)
- SPTBN1 (spectrin beta, non-erythrocytic 1)
- MYO1E (myosin IE)
- ITGA2 (integrin subunit alpha 2)
- ONECUT3 (one cut homeobox 3)
- H1-0 (H1.0 linker histone)
- LAMA4 (laminin subunit alpha 4)
- SLCO1B3-SLCO1B7 (SLCO1B3-SLCO1B7 readthrough)
- CAB39 (calcium binding protein 39)
- TBC1D8 (TBC1 domain family member 8)
- IMMP2L (inner mitochondrial membrane peptidase subunit 2)
- PKP2 (plakophilin 2)
- TNFRSF21 (TNF receptor superfamily member 21)
- MYH9 (myosin heavy chain 9)
- CYP3A5 (cytochrome P450 family 3 subfamily A member 5)
- SPTAN1 (spectrin alpha, non-erythrocytic 1)
- PPP3CA (protein phosphatase 3 catalytic subunit alpha)
- AXIN2 (axin 2)
- HSPA8 (heat shock protein family A (Hsp70) member 8)
- SOX9 (SRY-box transcription factor 9)
- CD55 (CD55 molecule (Cromer blood group))
- DCBLD2 (discoidin, CUB and LCCL domain containing 2)
- CADPS (calcium dependent secretion activator)
- NAB1 (NGFI-A binding protein 1)
- MICAL2 (microtubule associated monooxygenase, calponin and LIM domain containing 2)
- PLEC (plectin)
- ITPR2 (inositol 1,4,5-trisphosphate receptor type 2)
- FLNA (filamin A)
- ECT2 (epithelial cell transforming 2)
- H1-4 (H1.4 linker histone, cluster member)
- GRIN2B (glutamate ionotropic receptor NMDA type subunit 2B)
- SVIL (supervillin)
- LRP8 (LDL receptor related protein 8)
- FOXP1 (forkhead box P1)
- ATP10B (ATPase phospholipid transporting 10B (putative))
- B4GALNT3 (beta-1,4-N-acetyl-galactosaminyltransferase 3)
- ANTXR2 (ANTXR cell adhesion molecule 2)
- SHB (SH2 domain containing adaptor protein B)
- KLF6 (KLF transcription factor 6)
- CAPRIN1 (cell cycle associated protein 1)
- SYNE2 (spectrin repeat containing nuclear envelope protein 2)
- FHIT (fragile histidine triad diadenosine triphosphatase)
- RAD51B (RAD51 paralog B)
- AKAP13 (A-kinase anchoring protein 13)
- EGFR (epidermal growth factor receptor)
- USP6NL (USP6 N-terminal like)
- NKD1 (NKD inhibitor of Wnt signaling pathway 1)
- RESF1 (retroelement silencing factor 1)
- NFAT5 (nuclear factor of activated T cells 5)
- SLCO1B3 (solute carrier organic anion transporter family member 1B3)
- PDE4D (phosphodiesterase 4D)
- MTAP (methylthioadenosine phosphorylase)
- MACF1 (microtubule actin crosslinking factor 1)
- RNF217 (ring finger protein 217)
- EPHA4 (EPH receptor A4)
- LURAP1L (leucine rich adaptor protein 1 like)
- GMDS (GDP-mannose 4,6-dehydratase)
- TNRC18 (trinucleotide repeat containing 18)
- NCEH1 (neutral cholesterol ester hydrolase 1)
- ARHGAP42 (Rho GTPase activating protein 42)
- TPM1 (tropomyosin 1)
- ZNF770 (zinc finger protein 770)
- ASPM (assembly factor for spindle microtubules)
- DST (dystonin)
- NCAPG2 (non-SMC condensin II complex subunit G2)
- TNFAIP8 (TNF alpha induced protein 8)
- SON (SON DNA and RNA binding protein)
- EIF5 (eukaryotic translation initiation factor 5)
- ZC3H12B (zinc finger CCCH-type containing 12B)
- DNAJC15 (DnaJ heat shock protein family (Hsp40) member C15)
- ANXA3 (annexin A3)
- PSD3 (pleckstrin and Sec7 domain containing 3)
- CD44 (CD44 molecule (IN blood group))
- MACROD2 (mono-ADP ribosylhydrolase 2)
- HNRNPA2B1 (heterogeneous nuclear ribonucleoprotein A2/B1)
- MPRIP (myosin phosphatase Rho interacting protein)
- ASPH (aspartate beta-hydroxylase)
- PCDH9 (protocadherin 9)
- RBBP6 (RB binding protein 6, ubiquitin ligase)
- EIF4G3 (eukaryotic translation initiation factor 4 gamma 3)
- HMGA2 (high mobility group AT-hook 2)
- UGT1A1 (UDP glucuronosyltransferase family 1 member A1)
- ZBTB38 (zinc finger and BTB domain containing 38)
- SAMD5 (sterile alpha motif domain containing 5)
- BBS9 (Bardet-Biedl syndrome 9)
- PDE10A (phosphodiesterase 10A)
- ABR (ABR activator of RhoGEF and GTPase)
- LTBP1 (latent transforming growth factor beta binding protein 1)
- AEBP2 (AE binding protein 2)
- AKAP12 (A-kinase anchoring protein 12)
- NAALADL2 (N-acetylated alpha-linked acidic dipeptidase like 2)
- GULP1 (GULP PTB domain containing engulfment adaptor 1)
- STK38L (serine/threonine kinase 38 like)
- SIM2 (SIM bHLH transcription factor 2)
- LAMC2 (laminin subunit gamma 2)
- TUFT1 (tuftelin 1)
- VMP1 (vacuole membrane protein 1)
- SPIDR (scaffold protein involved in DNA repair)

Decreased expression (100):
- PTMA (prothymosin alpha)
- GAPDH (glyceraldehyde-3-phosphate dehydrogenase)
- HSP90B1 (heat shock protein 90 beta family member 1)
- HSPA5 (heat shock protein family A (Hsp70) member 5)
- TMSB10 (thymosin beta 10)
- TPT1 (tumor protein, translationally-controlled 1)
- RPL35A (ribosomal protein L35a)
- MUC6 (mucin 6, oligomeric mucus/gel-forming (gene/pseudogene))
- LDHA (lactate dehydrogenase A)
- RPLP1 (ribosomal protein lateral stalk subunit P1)
- RPS8 (ribosomal protein S8)
- PABPC1 (poly(A) binding protein cytoplasmic 1)
- RPS6 (ribosomal protein S6)
- NDRG1 (N-myc downstream regulated 1)
- FTL (ferritin light chain)
- ANXA2 (annexin A2)
- ATP1B1 (ATPase Na+/K+ transporting subunit beta 1)
- RPL34 (ribosomal protein L34)
- GOLGA4 (golgin A4)
- RPS19 (ribosomal protein S19)
- S100A6 (S100 calcium binding protein A6)
- EIF1 (eukaryotic translation initiation factor 1)
- HSPD1 (heat shock protein family D (Hsp60) member 1)
- ENO1 (enolase 1)
- RPL37A (ribosomal protein L37a)
- S100P (S100 calcium binding protein P)
- PGK1 (phosphoglycerate kinase 1)
- RPL23 (ribosomal protein L23)
- PKM (pyruvate kinase M1/2)
- RPL9 (ribosomal protein L9)
- RPS23 (ribosomal protein S23)
- P4HB (prolyl 4-hydroxylase subunit beta)
- RPS24 (ribosomal protein S24)
- FTH1 (ferritin heavy chain 1)
- RPL31 (ribosomal protein L31)
- GFPT1 (glutamine--fructose-6-phosphate transaminase 1)
- RPS27A (ribosomal protein S27a)
- ERO1A (endoplasmic reticulum oxidoreductase 1 alpha)
- TXNIP (thioredoxin interacting protein)
- RPS29 (ribosomal protein S29)
- RPL26 (ribosomal protein L26)
- RBPJ (recombination signal binding protein for immunoglobulin kappa J region)
- AHNAK (AHNAK nucleoprotein)
- LOC112694756 (uncharaterized LOC112694756)
- MUC5AC (mucin 5AC, oligomeric mucus/gel-forming)
- EEF2 (eukaryotic translation elongation factor 2)
- TTC3 (tetratricopeptide repeat domain 3)
- RPL7 (ribosomal protein L7)
- HSP90AB1 (heat shock protein 90 alpha family class B member 1)
- RPL11 (ribosomal protein L11)
- P4HA1 (prolyl 4-hydroxylase subunit alpha 1)
- RPS3 (ribosomal protein S3)
- TNFRSF10B (TNF receptor superfamily member 10b)
- RPL36 (ribosomal protein L36)
- RPLP2 (ribosomal protein lateral stalk subunit P2)
- RPS13 (ribosomal protein S13)
- AGR2 (anterior gradient 2, protein disulphide isomerase family member)
- FAM13A (family with sequence similarity 13 member A)
- PDIA3 (protein disulfide isomerase family A member 3)
- RPL12 (ribosomal protein L12)
- RPL19 (ribosomal protein L19)
- ESYT2 (extended synaptotagmin 2)
- MBNL2 (muscleblind like splicing regulator 2)
- UBC (ubiquitin C)
- B2M (beta-2-microglobulin)
- RPS25 (ribosomal protein S25)
- AGAP1 (ArfGAP with GTPase domain, ankyrin repeat and PH domain 1)
- MDM2 (MDM2 proto-oncogene)
- WDR45B (WD repeat domain 45B)
- NCOR1 (nuclear receptor corepressor 1)
- HMGA1 (high mobility group AT-hook 1)
- RPLP0 (ribosomal protein lateral stalk subunit P0)
- RAB1A (RAB1A, member RAS oncogene family)
- BIRC6 (baculoviral IAP repeat containing 6)
- ATP5F1B (ATP synthase F1 subunit beta)
- POTEF (POTE ankyrin domain family member F)
- RPL5 (ribosomal protein L5)
- BTBD9 (BTB domain containing 9)
- RPS27 (ribosomal protein S27)
- EZR (ezrin)
- RPL27A (ribosomal protein L27a)
- RPS14 (ribosomal protein S14)
- ACTG1 (actin gamma 1)
- PCBP2 (poly(rC) binding protein 2)
- ZFAND3 (zinc finger AN1-type containing 3)
- RPS16 (ribosomal protein S16)
- RPS11 (ribosomal protein S11)
- SEC31A (SEC31 homolog A, COPII component)
- RPL7A (ribosomal protein L7a)
- PERP (p53 apoptosis effector related to PMP22)
- RPL37 (ribosomal protein L37)
- CALR (calreticulin)
- PTEN (phosphatase and tensin homolog)
- RPL28 (ribosomal protein L28)
- TFF3 (trefoil factor 3)
- RPL8 (ribosomal protein L8)
- IARS1 (isoleucyl-tRNA synthetase 1)
- RPS20 (ribosomal protein S20)
- GCC2 (GRIP and coiled-coil domain containing 2)
- PIGR (polymeric immunoglobulin receptor)
